Gene list: Genes Changed In Cortex Of HdhQ175 Mice GSE89505
Species: Homo sapiens
Database: Enrichr library HDSigDB Human 2021
Study: GSE89505
Set type: gene signatures collected for Huntington's disease research
Resource: https://www.hdinhd.org/

Genes (1564):
HS3ST3A1, CHIT1, FUT7, KCNH5, ROBO3, HOXC13, TMEM26, CYP4F12, RTP4, PHF21B, CCN1, HOMER1, RTL1, MANSC4, FGF17, RFLNB, EPGN, SERPINA9, TMEM40, GRM2, IL2RB, INSL5, RNF207, CCN2, RTN4R,
STK33, DCAF12L1, TRIM64, ASPDH, SYTL1, COL3A1, MAGEB2, FIBCD1, TPX2, POLR2A, FCRLA, PPP4R4, FPR1, SSTR5, CHI3L1, STC1, SNCAIP, CEACAM1, CYP8B1, GCH1, FAM90A8, CDCA2, CPA4, MELTF, AVPR1A,
CD180, IL17B, BAIAP2, GPD1, STRA6LP, MORC2, DPYSL3, CLEC12A, CD33, VWA5A, SLC4A4, CABLES1, SLC13A1, FAM43A, TYRO3, FAM90A23, CFAP92, MEGF11, RGS20, MET, PSG4, EFHD2, RGS13, PCDH11Y, KRT73,
CAMKK1, LHX1, TBC1D4, HTT, APOC3, SYNE4, DSP, PCP4L1, FAM90A17, HOXB6, DIO2, VIP, DUSP13B, TNFSF13B, ENPP3, EGR1, IGF2BP3, RGS9BP, NLRC3, DLX6-AS1, ATP8B5P, SPMAP2, RCVRN, CA9, CPLX3,
SPATA17, CST7, CABP7, SLC26A9, AMY1C, DDIT4, TMT1A, AURKC, GPT, MAST3, IL27RA, RBX1, RPH3A, NPHS1, MYH1, SSC5D, PKD1L3, IRF7, TRIM40, CIMAP1D, PSG9, NMRK2, CCDC134, IFITM2, GDPD3,
COL9A2, FCRL6, MX1, HSD17B14, DDN, MC2R, ACOT2, LGALS3BP, ENC1, STAP2, SYT15B, C2CD4C, LY9, RHBDL3, NNMT, DSC2, SERPINC1, SLC10A4, NR4A1, MELK, TLCD3A, BTG2, RAMP3, STIL, UPK1A,
TRIM77, CDC25B, SYNGR4, MLKL, SMIM35, HSPA1B, DLEC1, SFRP1, MAL, GGN, LBX1, VAX2, RS1, FAM163A, DUSP6, DCAF12L2, SATL1, THRSP, WNK4, MNDA, CLDN24, CATSPERG, LGALS3, WFIKKN1, COL15A1,
GFY, LPL, CHAT, GSX2, HTR4, GJB6, L3MBTL4, EVC2, FXYD3, HOXA1, BEST3, DCT, P4HA3, LCAT, HTRA4, GPR42, RGS9, MAPK12, ADAM1B, DRC11L, CLDN3, LPCAT2BP, TNFRSF10B, PAFAH1B3, IFITM1,
LRRC37B, TWIST1, ADAM33, CD164L2, STAC, KCTD1, MIR155HG, SLC9A5, TRPC6, BIRC5, KLHDC7A, AQP7B, DGAT2L6, FZD10-AS1, JDP2, ETNPPL, SIGLEC6, TIGD4, RSAD2, C4B_2, AFMID, CD7, TPO, SACK1B, CTH,
POU4F1, ASL, ONECUT1, ERVFRD-1, MAPK4, ZFP92, RASSF7, KCNA5, LDHD, HPN, PRSS22, AMY2B, HTR1B, TRIB1, COL9A1, ALDH1B1, LGALS2, CRH, FAM90A24, CAMK1G, BCL2L15, SLC12A1, TRAIP, CENPW, SEPTIN5,
ITIH3, TNFRSF10D, DMRT2, EGR2, OBSCN, IP6K3, PDE6G, NR4A3, PRSS53, SCN9A, SYCP2L, NKX6-1, SRPX, ANO3, CABP4, BSPH1, IGHG3, CCDC183, PLG, CABP1, IFI27, FHAD1, HOXB5, MAGEB6B, IRX3,
CLEC18A, HOXB8, SLC39A4, TCF7, DERL3, FATE1, SDS, MGARP, ASIC3, SEMA7A, PRLHR, DMC1, COL6A4P1, AKR1C2, CFAP300, LRMDA, KLHL40, COL5A3, ISL2, KLHL14, LYNX1, ENPP6, KRT9, PLSCR1, DLX6,
STRIP2, CKAP2, MCHR1, TTF2, CYP2D7, HRK, HTR1D, H2BC6, ANO2, STAC3, GPR84, IGHM, DRD3, FAM90A15, GCNT4, IL7R, BAIAP2L2, LIN28B, GPAT2, CNMD, SEMA3F, MYH6, TMPRSS5, GLRA1, TESC,
SPATA1, NKAPL, APOLD1, CDH15, ADAM8, MSANTD1, GSTA1, PLET1, DBP, AGPAT2, HRH3, USP18, CLEC18B, CYP4F11, PTPN7, TBC1D2, PTPN20, HAPLN1, SGO2, MUC3B, ODAD3, CIMAP1A, ADGRG6, ITGAX, PIP5KL1,
ESRRB, TAFA1, PODN, CD22, HOTAIRM1, OPRK1, CDH18, CLSPN, NPSR1, FAM90A22, SLC1A7, PSTPIP2, GPR3, INMT, RHO, ABI3BP, RFX6, CHN1, PER1, PRODH, H1-3, SPOCD1, GEM, TNFSF8, ZNF484,
SH3BP1, ERICH2, GPR139, PLA2G4A, METRNL, SLC1A2, SLC27A3, DRC1, CBR3, HOXC8, INSIG1, CENPA, KRT72, NKX3-1, IGBP1C, CD6, MDFI, SLC60A2, FGF16, DUSP1, PSG1, SLC9A3, STK32B, ONECUT2, CBR1,
HOXD8, PLPP3, JHY, BAZ1A, PLA2G4C, OTOF, GPR83, PRDM12, MYO7B, JSRP1, HLX, CDHR3, PCK1, AGT, GABRD, TAL1, TNFRSF10C, TTLL3, PRRG1, LINGO3, COL9A3, SORCS3, UTP14A, GRAP2, FAM90A16,
PHF11, MAP3K6, CDC50CP, NOXRED1, CPXM2, PSG6, TNN, ZFPM1, AP5B1, LYZ, AQP7P3, TNFRSF10A, SGCA, OR2Y1, PIM1, CIMIP2B, KASH5, TRIM51, LYRM7, TRIM72, FAM90A7, SMIM24, ASPNAT, ADRA2B, TSBP1,
ATP4A, FLNC, CFAP100, TSPAN11, LINGO1, MYMK, GLIPR1, PLEKHG4, SEMA4A, PLK1, SPRR1A, CCDC87, H2BC8, KLHL1, NECAB2, CDKN1A, EXOC3L2, KIFC1, SLC35D3, TM6SF2, RETN, NRN1L, ILDR1, VTCN1, ARHGEF39,
SMOC1, SHCBP1L, PMP2, CNPY1, DRD2, ABHD1, TBX5, DUOXA1, COL24A1, SP110, TCAP, SLC6A15, MFGE8, AKR1C3, PLXNB3, KCNC3, IKZF3, PLSCR5, AVIL, OACYLP, SLC24A2, ATP10B, INTS7, ABCC12, XPNPEP2,
CCDC158, NPC1L1, LHX5, CYP2A13, DRD1, SLC45A3, MMP12, PTK6, NFYA, POPDC2, ZBTB16, EPHA8, CDCP1, FCN1, RSPH10B2, CEACAM21, MATN2, PRR15L, MOCOS, PLIN1, FABP4, PSG7, BGLAP, MYBL2, PLK5,
SCN4B, JUNB, SERPINA3, MYL4, IDO2, SCML4, NPTX2, AQP7, ULBP3, EVA1A, DPYD, VWDE, NPY2R, LTBP2, MMP2, SLC34A3, SYT2, SOX3, MPZ, GSTM1, HIF3A, IDO1, MAGEB6, HOXB9, SBK3,
LRATD2, PCDHB2, HCAR2, AGER, CD82, THPO, DLEU7, TIPARP, NLRP6, RASD2, H2BC10, MX2, ADAMTS13, CD4, OLFM5P, MROH5, ETNK2, CCL3, SLC39A2, KRTCAP3, SPAG6, EGR3, BAIAP3, S1PR1, CFAP74,
CBX8, SNAI3, LRRC74B, B3GNT8, ENDOU, OTOP2, DDX60, SPINK5, P2RY4, PMCH, GUCA1B, CLDN22, MYH7B, CDKN2A, CRIP2, EMID1, POLN, LYZL4, SIPA1L1, PDIA5, DPPA2, UGT1A6, CYP2D6, CCL18, FAM90A18,
BMP4, CD160, LRRC37A2, SCN10A, DUSP5, ESRP1, NGFR, IL25, COL5A2, OVGP1, MYO1A, GLRA3, ALLC, HTR2A, ITGA11, MAGEL2, SDCBP2, RAB25, NPY, SPATA2L, CCL3L3, BRS3, TESPA1, PTGES3L, MALAT1,
CDC50B, KLHL17, DYNLT5, TRIM54, CAMK2A, CYB5R2, PCP4, HOXC9, OAS1, C1QL2, GPR153, BRIP1, PKHD1L1, BHMT2, PTHLH, SEBOX, GSTA3, ULBP1, CEACAM7, AVPR2, MYL6B, ZBBX, ITGAL, ESPNL, WNT4,
GTSE1, SLFN11, LRTM1, CTXND1, MASTL, FOXA1, EN2, FAM90A14, MISP, CHTF18, MGP, MICOS10-NBL1, ATP6V1C2, CPNE9, MYH2, STARD8, CES1, TRIM64B, HLF, HOXD1, CTF1, NR1D1, STAB2, ACOT1, SLFN13,
AMY1B, TNNI2, CYP4F2, PDYN, KRT17, BMP1, GSTM5, RBM20, TRIM49, DNMT3L, MMP21, ADGRD1, DPYSL5, UBAP1L, DCDC2C, NAIP, PNPLA1, AOC2, CAMKK2, IL12RB1, PITX2, SACK1A, CLDN8, PCSK9, ULBP2,
CYP27B1, DMRTA1, ECEL1, EPHA10, MPZL2, CDIPTOSP, FBL, ZNF136, DDIT4L, KHDC3L, CABYR, RAG1, NPTXR, IGBP1, SOWAHB, GLT8D2, SPATA3, CPLX2, SAMD3, CHRNA6, SLC28A1, CFAP184, WIPF3, SKAP2, PRADC1,
PTCH2, RHCG, VIM, SIX6, H2BC7, OASL, MYOT, GPR15, ADRB3, TNFRSF25, H2BC21, B4GALNT3, LGI4, RBM11, GSG1L, SAP25, HS3ST3B1, PNMT, NKX2-2, IGSF10, CCN4, OLR1, LGALS7B, SELENOV, IL20RA,
H2AC18, CIITA, TDRD6, DMRT3, LSP1, TNC, APOL6, CFP, KIRREL2, GSTA2, DNAH1, MC3R, CHRNA5, SULT1A3, DRD4, WNT3, SLC15A1, PGC, SCUBE1, KHDC1, KIAA0825, UTP14C, CHRNB3, RNF39, SLC23A3,
LYNX1-SLURP2, ADGRF4, MYH4, DLX4, IL36G, SDF2L1, SMTNL2, SLC27A5, SLC26A5, PRSS33, CCR1, CACNG1, VDR, CAPN12, SPAG5, NHLRC4, RASAL3, DNAJC21, HSPB1, FXYD5, FOSL2, ARSI, PRICKLE3, PPP1R1A, FAM90A5,
HERC6, BBLN, ANKRD33B, COL6A4P2, FAM186A, TTLL11, CNTN6, VGLL2, LZTS3, MSLNL, NET1, SEC14L1, TMPRSS9, COL2A1, OTOGL, SP5, TRIB3, RASEF, KBTBD13, URAHP, TLX2, GP1BB, AP1G2, PATL2, MDFIC2,
ERN2, HOXC6, FUT2BP, QRFPR, TTPA, TSPEAR, LAD1, DSC1, TNNI3, SIK1, DRD5, SYNC, PKD1L1, MYO5C, XDH, LPAR2, PLA2G3, GRK1, KERA, IQCM, NPPC, HEBP2, RREB1, PYHIN1, CES1P1,
CKS2, H2BC4, NTNG2, PENK, MYBPC3, CDK3, ANKRD63, PDE10A, SHOX2, PTGS2, CREB3L3, ITPKA, ASAP3, HIPK4, PINLYP, CRYBG2, KRT222, SFN, LMO1, SLC5A7, NKX2-8, INHBA, RYR1, LENEP, DKK1,
KCNK5, MERTK, S100A9, HEPH, CATSPERE, RASSF6, SPEM1, TRIM49C, CGREF1, BATF3, APBB1IP, SLC27A6, ATP2B2, UNC13D, CA3, NCKAP5, AMY1A, MASP2, ANKRD53, NFE2L3, RASGRF2, NMB, ITGA10, PGAM2, WNT8B,
SLITRK6, GOLM1, SAA1, ESCO2, SYNDIG1L, SHKBP1, FAM107A, F3, KLF2, IMPG1, INSYN2B, COX6B2, KCTD16, SAMD9L, CCL2, CCL8, TRABD2B, KCNK4, SPN, TMEM171, SFMBT2, LRATD1, DMKN, ARG2, FAM90A9,
TEDDM2P, ACP7, IL11RA, RPRM, RPL3L, PDCD1, NKPD1, PDP1, GJB4, CD19, CD2, MYH7, CD209, CYP2A7, CISH, CCDC3, GALNT15, WNT10B, ARHGAP10, OPRD1, OXGR1, BFSP2, TNFRSF8, SCNN1G, FGF10,
TRPV1, ADORA2A, CHDH, HCAR3, KIF23, IFNLR1, CDC45, RNF43, IRX2, USP41P, SPX, PPP1R1B, SLC68A2P, LIF, ABCA7, PLEKHN1, MAS1, C4B, ALOX12B, CCL3L1, ANLN, KIF19, RTP1, TRIM49D1, DIO3,
ASB11, GNG4, GUCY2F, FGF3, NGEF, DSG1, OR52W1, DNASE1L2, E2F2, DMPK, FGFR4, TGM4, CD72, TMEM236, CYP2F2P, LGALS7, VWA7, PCARE, MAFA, H2BC5, CRYBB3, MYO15A, PTPRVP, FAM90A26, CFAP299,
PLPP2, PGLYRP1, GNG7, SAXO1, CLCN1, HNF1B, RGS4, SKOR1, INF2, ARR3, TRH, GUCY2GP, CKS1B, CHRDL2, SHBG, SH3RF2, FABP7, MAP3K14, H2AC19, P2RX3, NTRK1, HOXA2, C1QTNF9, CCER1, COL6A5,
NEU2, ESYT3, PAX2, NAT8, CRHBP, SLC2A9, SLC4A11, TRIM43, MYLK3, ALDOC, PPP1R14D, SPRR1B, GRM4, MPL, CD8A, ARPP21, ANKRD22, LRRC32, CCDC121, TSC22D3, FAM90A2P, SLC39A5, FOXM1, DRAM1, MT2A,
ACRBP, HOXA5, SACK1H, COCH, ARC, SLC9A4, LRRC37A, HOXB2, PDE7B, ARL10, AK8, FA2H, KCNJ5, INKA2, GPRIN2, GAS2L2, COX6A2, SHH, TNFRSF13C, PIEZO2, SLC5A4, ST8SIA2, DACH2, PTTG1IP2, MAJIN,
CATSPERZ, ECT2, FRMD6, BARX1, CLDN14, PHOX2A, FKBP11, NCAPG, CPT1B, RGS16, GIPC2, ALPK3, GLP2R, IGHG2, GUCY1A1, MC4R, PLIN5, RAD21L1, CXCL6, CCL25, FBXW7, CYP2T1P, CNGA2, LAT, PSG3,
LMX1B, ZNF268, SLC13A5, MYO15B, VAMP1, AVP, KIF11, KHDC1L, HPGD, CYP4F3, IGSF9B, RAB44, ISM1, DEFB1, MROH8, SCN7A, ADGRF2P, ALKAL2, DRAXIN, LIPG, HTRA1, ERCC6L, GLUL, CEACAM5, ERMAP,
TNNC1, ACAA1, GPR88, NXF2, TRIM43B, GPX6, SMIM3, MEI1, PRX, FBXW12, ANKK1, ARID3B, SYT12, TMEM114, PRDM8, ST14, GSX1, MXRA7, MMP17, PDZD2, SOHLH1, RIN1, BFSP1, SPA17, CPNE5,
CHRNB4, YJEFN3, NKD2, MAP7D3, PKHD1, PSORS1C2, SLC34A1, TNIP3, CA11, FAHD2B, LRRC10B, HES3, SLC24A4, TECTB, ACY3, TMC4, CASR, ACKR2, SIGLEC5, MARCKS, SOCS3, OR5AU1, STYK1, CAND2, CYP2C23P,
MATN3, CXCL5, UNC13C, ITK, GUCY2C, TMEM52, CPN1, PTGIS, DUSP14, CHST4, LY6D, IFI27L2, HSH2D, FAM90A12, SUSD2, SPATA19, SYNPO, PIF1, ANXA10, RLN1, RSPH10B, IGFN1, SDK2, RILPL1, KLF10,
ENKUR, TRIM51G, MT1X, IGHG1, POP5, HSD3B1, CLCF1, ICAM4, HBEGF, EPOP, PROSER2, TDRD5, SCRT2, FNDC8, EIF2AK2, KCNIP2, AMY2A, NKX2-3, PIWIL2, PARPBP, GJC2, NAT8B, MXD3, ERFE, NUP93,
DNAH8, LSM7, SGK1, SIGLEC14, EPOR, SAA2, HOXC4, FUT2, PMCHL1, FKBP5, PABPC4L, TGFBR3L, LAMP5, ITGA9, GBX1, FIBIN, FAM90A20, HAVCR1, FCN2, C4BPA, H2BC13, DEFB115, ZGLP1, NREP, HOXA4,
GPR6, SULT1A4, ABCA17P, SLC6A5, AMH, DMP1, LY6G5B, HOXC5, NIBAN3, SLC5A11, NOS1AP, OR51E2, PRR11, SLC17A9, NBL1, FAM90A19, PITPNM2, PAPPA, FOS, ANGPT1, CHRM4, IGHG4, DNAAF11, GSTA5, PLEKHA4,
POU4F2, ESR2, TMPRSS6, MATN1, EDA2R, HOXB3, HOXC10, ACTA1, PLCH2, ROR1, METTL17, IFIT1B, PER2, FAM186B, AOAH, CARTPT, HOXA3, TJP3, FAM90A10, IRX5, FAHD2A, GPRIN3, ASPRV1, BHLHE40, A2M,
PSG8, GRIFIN, PKP1, TRIM49D2, SLAMF9, ATAD2B, MUC2, CYP11A1, IER2, DGKZ, IFITM3, RASGRP2, THEM6, EFCAB6, DRC5, CAMK2N1, SYCP2, TIMP4, ARL4D, OR4D1, ACVR1C, IFI27L1, ZMYND8, MAB21L2, JAML,
CEACAM6, CGAS, SEMA3D, GP1BA, RPS6KA2, HBQ1, LRRC26, CXCL11, SULT1A2, SNTB2, HJV, MROH3P, SPINK8, BSPRY, DNHD1, RSPO1, KCNK13, NDRG2, OASL2P, GALR2, RASL10A, CLEC11A, MAGEB1, RAD51AP1, FST,
CIDEA, SLC38A8, AKR1C4, KCNE5, NRTN, CLDN15, RFC5, RGS8, LRRC37A3, CTXN2, HSPA1A, IL33, S100A3, SERPINB10, OAS2, CDCA3, PERM1, NPL, SLCO2A1, ATRAID, LHX4, GRAMD2A, CYP2J2, CAMK4, IER5L,
IGFBP4, RASD1, BHLHE23, ID4, ZNF333, NEXN, SACK1D, MALL, SULT1A1, ARPP19, TRANK1, PPP1R16B, CYP2A6, TMEM200B, GBP4, LRG1, WFS1, DEGS1, ASB9, CHRM3, SV2C, GPR65, NPAS4, TMC3, FAM90A13,
SPATA21, FAM78A, CIART, DEFB136, TRARG1, HOXA7, CHST3, COL20A1, SYCE1L, DOC2GP, IFIT1, PMEPA1, KCNH4, KLF4, GFRA2, SCD, GDPD5, CCKBR, BTC, NUPR1, CYP2F1, BRCA1, SLC6A16, HTR3A, SCX,
CRIP3, KCNA1, SULT2A1, SLA2, USH1C, KRT80, FSTL4, TRAT1, CITED1, HOXD3, IL17RB, PMCHL2, SLC30A2, FAM90A1, MSTN, MS4A1, OSCAR, CXCL14, SERPINB6, EN1, LGALS4, REC8, KCNH3, EVC, AKAP14,
IFI44, BNIPL, MIR124-1HG, TRPM8, KIF17, UGT2A1, PLEKHA2, CA12, ZNF503, DUSP2, IL22RA1, ABCA8, CDH24, ADGRG2, SCTR, MYOD1, DOK3, CTLA4, ESD, PHEX, HSD3B2, PCDH11X, IRGC, GNRH1, FFAR3,
PTX3, RASL11A, CITED4, HLA-DOB, FKBP14, OXT, SYT15, C1QTNF9B, GBP7, C4A, PAMR1, DNAAF1, BAMBI, TRIM49B, PLCZ1, SLAMF8, MYO3B, POU4F3, SERTAD1, SOSTDC1, PRSS23, PPL, KNSTRN, PRSS16, SSTR1,
MAGEB4, GNG11, CCDC188, ZNF878, GSTM2, TNFSF13, VRTN, MYBL1, NOD2, PRSS41, AIFM3, GDNF, COL6A1, KALRN, BTBD16, TAMALIN, ZP1, FAM90A27P, NXF2B, CBX4, ARID3C, KBTBD7, TAC1, TRIM64C, MOBP,
INSL6, FMO2, SLC43A1, HOXD9, FGGY, PRR22, PTGR1, PER3, MMEL1, TNFRSF4, PAX1, ADAMTS7, CLEC18C, AGMAT, HTR6, ZCWPW2, IHH, SDR9C7, PLD6, CEBPA, DUSP4, GGT6, GXYLT2, CLEC7A, NXPH3,
CCR6, UPB1, SEC14L3, GRID2IP, MUC3A, GRM3, RGS11, CCDC102A, EPYC, AKR1C1, RLN2, ODF4, SFTPC, WT1
